# Promazine

Organism: Homo sapiens
Source: Enrichr library LINCS L1000 Chem Pert Consensus Sigs
Set type: genes differentially expressed after treatment with a drug or compound
Resource: https://maayanlab.cloud/sigcom-lincs/#/Download

Up-regulated or higher (248):
ACACA, ACAT2, ACSL3, ADAMTS5, ADRB2, AGTR1, AHNAK2, AHR, ALCAM, ALDOC, AMDHD2, AMIGO2, ANPEP, ANXA4, ANXA5, APOA1, APOD, ARHGAP12, ARID4B, ARMCX1, ASPM, ATF5, ATP10D, ATP2A2, ATP9A,
BASP1, BCAT1, BICC1, BNIP3L, C2CD2, C2CD5, CALML5, CAST, CAVIN3, CCNF, CCNG2, CD36, CD55, CDC20, CDC25B, CDK14, CDK19, CEMIP, CHST15, CLCN4, CLGN, CSTB, CYP1B1, CYP51A1, DACH1,
DAPK1, DBI, DCLK1, DDIT4, DHCR24, DHCR7, DKK1, DKK3, DPP4, DPYSL2, DRAM1, DSC1, DSG1, DUSP3, DUSP4, EBP, ECM1, ELOVL6, EMP2, ENPP1, EPS15, ERBB2, ERG28, FABP4, FADS1,
FADS2, FASN, FDFT1, FDPS, FLG, FOXO4, FST, FZD2, FZD5, GAL, GAS1, GDF15, GMPR, GNG11, GPSM2, GREB1, GULP1, HEXB, HMGB2, HMGCR, HMGCS1, HOXA10, HOXC6, HSD11B1, HSD17B7,
HSPA8, IDH1, IDI1, IGFBP1, IGFBP4, IL1R1, INHBB, INSIG1, IRS2, ITGB5, ITGBL1, JMJD1C, JUND, KANK2, KLHDC2, KRAS, LDLR, LGR4, LGR5, LIPA, LPIN1, LRIG1, LSS, LTBP1, LZTFL1,
MAGED1, MAP7, MAPK6, MBP, MCOLN1, MDK, MGLL, MID1IP1, MITF, MME, MMRN1, MSMO1, MVD, MYH11, NAV2, NCOA2, NCOA3, NEU1, NMNAT2, NOTCH2NLA, NPC1, NPY, NRP1, NSDHL, NT5E,
NUAK1, ORAI3, OSBPL10, OSBPL8, PANK3, PAPSS2, PCYT2, PDGFD, PDGFRA, PDGFRL, PDLIM3, PDZRN3, PEG10, PHIP, PLCB1, PLEKHA5, PLN, PLPP3, PLSCR4, PNMA2, PNPLA3, POGLUT2, POLD4, PPP3CA, PRR16,
PTGIS, PTPRG, PTPRK, RAP2A, RAPGEF2, RDH11, RGS16, RHOBTB1, RIN2, ROBO1, RRAGC, RUNX1, SASH1, SC5D, SCD, SDCBP, SERINC5, SERPINB5, SETBP1, SFXN3, SGCE, SGK1, SHLD2, SKAP2, SLC19A2,
SLC25A1, SLC25A13, SLC27A3, SLC29A2, SLC2A6, SLC38A2, SLCO4C1, SMPDL3A, SPOCK1, SPON2, SQLE, SQSTM1, SREBF2, STX7, SWAP70, TBC1D8, TFF1, TFPI, TGFBR3, THBS2, TKT, TM4SF1, TM4SF20, TM4SF4, TM7SF2,
TMC5, TMEM100, TMEM135, TMEM164, TMEM97, TNS3, TOX3, TPP1, TRIM2, TSKU, TSPAN8, TUBA1A, TYRP1, VAT1, VGLL4, VPS13C, WASHC4, WBP1L, WIPI1, ZFP36L2, ZHX2, ZMIZ1, ZMYM2

Down-regulated or lower (243):
ABCF2, ACAT1, ADA2, AHCYL2, ALDH5A1, ALOX5, ALOX5AP, APOBEC3G, AQP1, AQP8, ARHGDIB, ATF3, B3GNT2, BCS1L, BEX4, BPI, BTG3, C1QA, C1QBP, C3, CA12, CA2, CA4, CASP2, CCL19,
CCL5, CCN1, CCNB1IP1, CD14, CD2, CD3D, CD3E, CD96, CDC42SE1, CDC45, CEACAM7, CEACAM8, CHI3L2, CHMP4A, CKB, CLC, CLDN10, CLDN4, CLDND1, CLNS1A, CLU, COG2, COPS4, COQ9, CORO1A,
COTL1, CPB1, CRYAB, CSAD, CSRP2, CTSS, CXCL10, CXCL13, CXCL8, CXCL9, CYC1, CYP1A1, CYP1A2, CYP4B1, DCTN4, DDX42, DEFA4, DLD, DNAJC7, DNTTIP2, DSP, EAPP, EFHD1, EGR1, EIF1AY,
EIF4G1, EIF5A, ELP1, EPB41L4B, ESR1, EZH2, FOLR1, FOSB, FYB1, GADD45A, GALNT12, GBP1, GCLM, GPM6A, GPR183, GRPEL1, GTF2A2, HACD3, HBEGF, HDDC2, HLA-DQA1, HMGCS2, HNRNPL, HSD11B2, ID1,
IDH3A, IDO1, IFI44L, IGFBP2, IL18, IL2RG, IL32, IRF6, ISG15, ITGAM, ITM2A, ITM2C, KCTD5, KDM5D, KPNA4, KRT19, LAMP3, LCN2, LCP1, LCP2, LDHB, LGALS3BP, LSM1, LTF, LY75,
MAGEA3, MAGEA6, MAOB, MDH2, MICALL1, MMP8, MMP9, MRPL42, MRPS18A, MRPS33, MS4A12, MT1E, MT1F, MT1G, MT1M, MT1X, MXRA7, NAT2, NCK1, NDRG2, NDUFA10, NDUFA7, NDUFA8, NDUFAF4, NDUFB2,
NDUFB3, NDUFB5, NHERF1, NMD3, NMRK1, NR4A2, NUTF2, NXPE4, OLFML2A, OSTF1, PADI2, PARM1, PASK, PCCB, PDSS1, PER2, PGBD5, PHLDA1, PIK3CD, PMAIP1, PNO1, POLE3, POSTN, PPIF, PRAME,
PRDX2, PRKAR2B, PRPF4, PTS, PXMP2, RAB25, RAB5C, RAMP3, RCAN1, RFC2, RGCC, RGS10, RGS2, RIOK3, RIOX2, RNF7, RPIA, RPS17, RPS4Y1, RRN3, RRP8, RSL1D1, RWDD1, S100A8, S100A9,
S100B, SAMSN1, SCNN1A, SDC4, SDHD, SELENBP1, SELENOW, SELL, SERPINB2, SH3BGR, SH3YL1, SLC12A7, SNAPC5, SSBP1, SSR3, SUSD4, TAP2, TCN1, TGFA, TIMM17A, TMEM176A, TMEM176B, TMX2, TNFAIP3, TNFRSF21,
TPD52L1, TRA2A, TREM1, TSPAN13, TSPAN6, TSPAN7, TSR1, UQCR11, UQCRC2, VTCN1, WDR73, WFDC2, XPA, YRDC, ZNF239, ZNF44, ZNF552, ZW10
